Organism: Homo sapiens
Source: Harmonizome dataset Tahoe Therapeutics Tahoe 100M Perturbation Atlas
Set type: drug perturbation
Association: gene-drug perturbation associations by differential expression of gene following drug perturbation
Measurement: gene expression by RNA-seq

Increased expression (100):
ITGA2, EZR, LMO7, LAMB3, TJP1, DSCAM, HIVEP2, EIF4A2, MACF1, LOC102724023, GOLGB1, AGAP1, SMAD3, NAV2, VMP1, PHLDB2, AKAP13, SVIL, MYO1E, YBX3, GPRC5A, EFNA5, HSP90AB1, DSPP, AFDN,
HSPA8, AHNAK, ARHGAP5, NDRG1, MACC1, ZSWIM6, APLP2, BACE2, DDX5, FAM107B, PLOD2, ERBIN, CD47, TAPBP, MAL2, TMF1, ATF3, KTN1, BRD2, NPM1, GBE1, CTNNA1, ERRFI1, EMP1, FMNL2,
SYNE2, ABTB2, RBM39, CLDN1, LPP, IGF2BP2, MYO5B, ERO1A, SOX9, VEGFA, MYH9, DOCK1, GULP1, SPTBN1, RND3, APP, CTNNB1, P4HA1, PPP1R15A, PATJ, INPP4B, ESYT2, ATXN1, MEF2A, BACH2,
DYNC1H1, NEDD9, SLK, OXSR1, EHF, PLSCR1, HNRNPA2B1, ANXA1, B2M, PPARD, PPP3CA, RIMKLB, BRD4, CD59, TRIO, KDM2A, ZNF644, ARRDC3, JUN, SPTAN1, CLIP4, RPS3, ETV6, FNIP1, RHPN2

Decreased expression (100):
- GAPDH (glyceraldehyde-3-phosphate dehydrogenase)
- PTMA (prothymosin alpha)
- TPT1 (tumor protein, translationally-controlled 1)
- TMSB10 (thymosin beta 10)
- FUT8 (fucosyltransferase 8)
- RPL35A (ribosomal protein L35a)
- HMGA1 (high mobility group AT-hook 1)
- NRIP1 (nuclear receptor interacting protein 1)
- DLG1 (discs large MAGUK scaffold protein 1)
- TSC22D2 (TSC22 domain family member 2)
- RPS24 (ribosomal protein S24)
- F3 (coagulation factor III, tissue factor)
- HSPA5 (heat shock protein family A (Hsp70) member 5)
- S100A6 (S100 calcium binding protein A6)
- RPLP1 (ribosomal protein lateral stalk subunit P1)
- HSP90B1 (heat shock protein 90 beta family member 1)
- KRT7 (keratin 7)
- MUC4 (mucin 4, cell surface associated)
- TMEM123 (transmembrane protein 123)
- RPL23 (ribosomal protein L23)
- HLA-C (major histocompatibility complex, class I, C)
- KRT8 (keratin 8)
- RUNX1 (RUNX family transcription factor 1)
- DIAPH3 (diaphanous related formin 3)
- VIM (vimentin)
- CD2AP (CD2 associated protein)
- OSBPL3 (oxysterol binding protein like 3)
- SPAG9 (sperm associated antigen 9)
- SMC4 (structural maintenance of chromosomes 4)
- HIF1A (hypoxia inducible factor 1 subunit alpha)
- ARPC2 (actin related protein 2/3 complex subunit 2)
- PRRC2C (proline rich coiled-coil 2C)
- RPL36A (ribosomal protein L36a)
- EGR1 (early growth response 1)
- NFAT5 (nuclear factor of activated T cells 5)
- LAMA4 (laminin subunit alpha 4)
- PLAT (plasminogen activator, tissue type)
- RPS27A (ribosomal protein S27a)
- CAV1 (caveolin 1)
- RPS23 (ribosomal protein S23)
- B4GALT5 (beta-1,4-galactosyltransferase 5)
- RPL19 (ribosomal protein L19)
- KRT18 (keratin 18)
- RPS25 (ribosomal protein S25)
- C6orf132 (chromosome 6 open reading frame 132)
- HSP90AA1 (heat shock protein 90 alpha family class A member 1)
- PKM (pyruvate kinase M1/2)
- LY6E (lymphocyte antigen 6 family member E)
- SREK1 (splicing regulatory glutamic acid and lysine rich protein 1)
- SLC25A36 (solute carrier family 25 member 36)
- RPS21 (ribosomal protein S21)
- IFI27 (interferon alpha inducible protein 27)
- EPS8 (EGFR pathway substrate 8, signaling adaptor)
- PARD6B (par-6 family cell polarity regulator beta)
- RPS13 (ribosomal protein S13)
- MKLN1 (muskelin 1)
- SMURF2 (SMAD specific E3 ubiquitin protein ligase 2)
- BSG (basigin (Ok blood group))
- ACTN4 (actinin alpha 4)
- S100A10 (S100 calcium binding protein A10)
- STRN3 (striatin 3)
- RPL34 (ribosomal protein L34)
- ITGB4 (integrin subunit beta 4)
- GNAS (GNAS complex locus)
- RPL28 (ribosomal protein L28)
- PTPN12 (protein tyrosine phosphatase non-receptor type 12)
- LAMA5 (laminin subunit alpha 5)
- TOP1 (DNA topoisomerase I)
- FOSL1 (FOS like 1, AP-1 transcription factor subunit)
- NFKBIA (NFKB inhibitor alpha)
- EEF2 (eukaryotic translation elongation factor 2)
- RPS28 (ribosomal protein S28)
- DPYD (dihydropyrimidine dehydrogenase)
- XPO1 (exportin 1)
- S100A9 (S100 calcium binding protein A9)
- SIPA1L1 (signal induced proliferation associated 1 like 1)
- ARHGAP29 (Rho GTPase activating protein 29)
- HMGB1 (high mobility group box 1)
- PLAC8 (placenta associated 8)
- VCL (vinculin)
- VDAC1 (voltage dependent anion channel 1)
- ITGB1 (integrin subunit beta 1)
- ZC3HAV1 (zinc finger CCCH-type containing, antiviral 1)
- TRA2B (transformer 2 beta homolog)
- KPNB1 (karyopherin subunit beta 1)
- ITCH (itchy E3 ubiquitin protein ligase)
- SBNO2 (strawberry notch homolog 2)
- RPS19 (ribosomal protein S19)
- TC2N (tandem C2 domains, nuclear)
- GANAB (glucosidase II alpha subunit)
- TM4SF1 (transmembrane 4 L six family member 1)
- RACK1 (receptor for activated C kinase 1)
- WARS1 (tryptophanyl-tRNA synthetase 1)
- CAPN1 (calpain 1)
- RPL11 (ribosomal protein L11)
- STAU1 (staufen double-stranded RNA binding protein 1)
- CTSD (cathepsin D)
- HNRNPD (heterogeneous nuclear ribonucleoprotein D)
- TNS4 (tensin 4)
- MYL12B (myosin light chain 12B)

Gene set: Goserelin (acetate)_Panc 03.27
Goserelin (acetate) perturbation in Panc 03.27 cell line (Tahoe Therapeutics)
